Gene set: tonzonium bromide-3080
Species: Homo sapiens
Database: Harmonizome dataset CMAP Signatures of Differentially Expressed Genes for Small Molecules
Set type: small molecule perturbation
Association: gene-small molecule associations by differential expression of gene following small molecule perturbation
Measurement: gene expression by microarray

Increased expression (99):
- ACKR5 (atypical chemokine receptor 5)
- ADAM8 (ADAM metallopeptidase domain 8)
- ADISSP (adipose secreted signaling protein)
- AMPH (amphiphysin)
- AQP9 (aquaporin 9)
- ATP6V1G2 (ATPase H+ transporting V1 subunit G2)
- BDKRB1 (bradykinin receptor B1)
- BTN2A2 (butyrophilin subfamily 2 member A2)
- BUB1 (BUB1 mitotic checkpoint serine/threonine kinase)
- C3orf18 (chromosome 3 open reading frame 18)
- CADM3 (cell adhesion molecule 3)
- CAT (catalase)
- CCDC92 (coiled-coil domain containing 92)
- CCN1 (cellular communication network factor 1)
- CDKN1C (cyclin dependent kinase inhibitor 1C)
- CEACAM7 (CEA cell adhesion molecule 7)
- COL7A1 (collagen type VII alpha 1 chain)
- DOCK1 (dedicator of cytokinesis 1)
- DPEP2 (dipeptidase 2)
- DRD2 (dopamine receptor D2)
- EHD3 (EH domain containing 3)
- ENTPD7 (ectonucleoside triphosphate diphosphohydrolase 7)
- FABP3 (fatty acid binding protein 3)
- FAM131A (family with sequence similarity 131 member A)
- FAS (Fas cell surface death receptor)
- FBXO22 (F-box protein 22)
- FGF21 (fibroblast growth factor 21)
- GGA1 (golgi associated, gamma adaptin ear containing, ARF binding protein 1)
- GPM6B (glycoprotein M6B)
- GRM1 (glutamate metabotropic receptor 1)
- HCG4 (HLA complex group 4)
- HLA-DQB1 (major histocompatibility complex, class II, DQ beta 1)
- HOXD1 (homeobox D1)
- HRG (histidine rich glycoprotein)
- HSD17B6 (hydroxysteroid 17-beta dehydrogenase 6)
- HSPA2 (heat shock protein family A (Hsp70) member 2)
- IFITM1 (interferon induced transmembrane protein 1)
- IFNA17 (interferon alpha 17)
- IL1R2 (interleukin 1 receptor type 2)
- IVL (involucrin)
- KANK2 (KN motif and ankyrin repeat domains 2)
- KIAA0513 (KIAA0513)
- KLF12 (KLF transcription factor 12)
- KLF2 (KLF transcription factor 2)
- KLF5 (KLF transcription factor 5)
- KRT8P12 (keratin 8 pseudogene 12)
- LAMB4 (laminin subunit beta 4)
- LILRB3 (leukocyte immunoglobulin like receptor B3)
- LRP5 (LDL receptor related protein 5)
- MADCAM1 (mucosal vascular addressin cell adhesion molecule 1)
- MC2R (melanocortin 2 receptor)
- MCAM (melanoma cell adhesion molecule)
- MEGF8 (multiple EGF like domains 8)
- METRN (meteorin, glial cell differentiation regulator)
- MISP (mitotic spindle positioning)
- MTUS1 (microtubule associated scaffold protein 1)
- MYL10 (myosin light chain 10)
- NCR2 (natural cytotoxicity triggering receptor 2)
- NEBL (nebulette)
- NFKBIL1 (NFKB inhibitor like 1)
- P2RX6 (purinergic receptor P2X 6)
- PDE4DIP (phosphodiesterase 4D interacting protein)
- PFKFB4 (6-phosphofructo-2-kinase/fructose-2,6-biphosphatase 4)
- PKNOX2 (PBX/knotted 1 homeobox 2)
- PLD1 (phospholipase D1)
- PNMA3 (PNMA family member 3)
- POU2F2 (POU class 2 homeobox 2)
- PRKACA (protein kinase cAMP-activated catalytic subunit alpha)
- PSD3 (pleckstrin and Sec7 domain containing 3)
- PTCRA (pre T cell antigen receptor alpha)
- PTPN11 (protein tyrosine phosphatase non-receptor type 11)
- PYGB (glycogen phosphorylase B)
- RAB3D (RAB3D, member RAS oncogene family)
- RAB6B (RAB6B, member RAS oncogene family)
- RAG1 (recombination activating 1)
- RASGRP2 (RAS guanyl releasing protein 2)
- REC8 (REC8 meiotic cohesin complex component)
- RNASE4 (ribonuclease A family member 4)
- RPL18 (ribosomal protein L18)
- RUNX2 (RUNX family transcription factor 2)
- SGK2 (serum/glucocorticoid regulated kinase 2)
- SHB (SH2 domain containing adaptor protein B)
- SMURF1 (SMAD specific E3 ubiquitin protein ligase 1)
- SORCS3 (sortilin related VPS10 domain containing receptor 3)
- SOX2 (SRY-box transcription factor 2)
- SSPN (sarcospan)
- TBC1D19 (TBC1 domain family member 19)
- TBC1D9 (TBC1 domain family member 9)
- TCEAL2 (transcription elongation factor A like 2)
- TNS1 (tensin 1)
- TPMT (thiopurine S-methyltransferase)
- TRAF4 (TNF receptor associated factor 4)
- XAB2 (XPA binding protein 2)
- XDH (xanthine dehydrogenase)
- YY1 (YY1 transcription factor)
- ZFPL1 (zinc finger protein like 1)
- ZNF219 (zinc finger protein 219)
- ZNF3 (zinc finger protein 3)
- ZZEF1 (zinc finger ZZ-type and EF-hand domain containing 1)

Decreased expression (99):
- ABCB4 (ATP binding cassette subfamily B member 4)
- ALS2CL (ALS2 C-terminal like)
- ARG1 (arginase 1)
- BAP1 (BRCA1 associated deubiquitinase 1)
- BEND5 (BEN domain containing 5)
- BLVRB (biliverdin reductase B)
- BTBD2 (BTB domain containing 2)
- CCDC9 (coiled-coil domain containing 9)
- CDKN1A (cyclin dependent kinase inhibitor 1A)
- CENPT (centromere protein T)
- CLDN7 (claudin 7)
- CMTR1 (cap methyltransferase 1)
- CORO7 (coronin 7)
- CTSG (cathepsin G)
- DENND1C (DENN domain containing 1C)
- DENND5B (DENN domain containing 5B)
- DFFB (DNA fragmentation factor subunit beta)
- DGKG (diacylglycerol kinase gamma)
- DNAJC17 (DnaJ heat shock protein family (Hsp40) member C17)
- DNAL4 (dynein axonemal light chain 4)
- DNMBP (dynamin binding protein)
- DNMT3B (DNA methyltransferase 3 beta)
- DRC9 (dynein regulatory complex subunit 9)
- ELSPBP1 (epididymal sperm binding protein 1)
- ERCC6L (ERCC excision repair 6 like DNA helicase)
- FAM114A1 (family with sequence similarity 114 member A1)
- FCGRT (Fc gamma receptor and transporter)
- FGGY (FGGY carbohydrate kinase domain containing)
- FOXO4 (forkhead box O4)
- FRMD1 (FERM domain containing 1)
- GABRA2 (gamma-aminobutyric acid type A receptor subunit alpha2)
- GABRB2 (gamma-aminobutyric acid type A receptor subunit beta2)
- GDAP1 (ganglioside induced differentiation associated protein 1)
- GPR3 (G protein-coupled receptor 3)
- GRWD1 (glutamate rich WD repeat containing 1)
- H3C2 (H3 clustered histone 2)
- HCAR3 (hydroxycarboxylic acid receptor 3)
- HECTD3 (HECT domain E3 ubiquitin protein ligase 3)
- HPS6 (HPS6 biogenesis of lysosomal organelles complex 2 subunit 3)
- IFI6 (interferon alpha inducible protein 6)
- IGLL3P (immunoglobulin lambda like polypeptide 3, pseudogene)
- JUNB (JunB proto-oncogene, AP-1 transcription factor subunit)
- KPTN (kaptin, actin binding protein)
- LZTR1 (leucine zipper like post translational regulator 1)
- MAP3K14 (mitogen-activated protein kinase kinase kinase 14)
- MAPKBP1 (mitogen-activated protein kinase binding protein 1)
- MINAR1 (membrane integral NOTCH2 associated receptor 1)
- MON1B (MON1 vesicular trafficking associated B)
- MRM1 (mitochondrial rRNA methyltransferase 1)
- NBR2 (neighbor of BRCA1 lncRNA 2)
- NECAB3 (N-terminal EF-hand calcium binding protein 3)
- NFE2L3 (NFE2 like bZIP transcription factor 3)
- NINJ2 (ninjurin 2)
- NOCT (nocturnin)
- NPFFR1 (neuropeptide FF receptor 1)
- NSD1 (nuclear receptor binding SET domain protein 1)
- NT5DC3 (5'-nucleotidase domain containing 3)
- PDE12 (phosphodiesterase 12)
- PDLIM1 (PDZ and LIM domain 1)
- PDLIM2 (PDZ and LIM domain 2)
- PECR (peroxisomal trans-2-enoyl-CoA reductase)
- PLCB3 (phospholipase C beta 3)
- PLPPR1 (phospholipid phosphatase related 1)
- PLS1 (plastin 1)
- POM121 (POM121 transmembrane nucleoporin)
- PPP1R3C (protein phosphatase 1 regulatory subunit 3C)
- PRDM1 (PR/SET domain 1)
- PRMT7 (protein arginine methyltransferase 7)
- PROCR (protein C receptor)
- RAB23 (RAB23, member RAS oncogene family)
- RAB3IL1 (RAB3A interacting protein like 1)
- RECQL4 (RecQ like helicase 4)
- RHBDF2 (rhomboid 5 homolog 2)
- RNF126P1 (ring finger protein 126 pseudogene 1)
- SCGB2A2 (secretoglobin family 2A member 2)
- SETD1A (SET domain containing 1A, histone lysine methyltransferase)
- SIGLEC15 (sialic acid binding Ig like lectin 15)
- SPATA20 (spermatogenesis associated 20)
- ST7L (suppression of tumorigenicity 7 like)
- STAG3L4 (STAG3 cohesin complex component like 4 (pseudogene))
- STBD1 (starch binding domain 1)
- TGFBR3 (transforming growth factor beta receptor 3)
- TGFBRAP1 (transforming growth factor beta receptor associated protein 1)
- THAP10 (THAP domain containing 10)
- THEM6 (thioesterase superfamily member 6)
- TLCD3A (TLC domain containing 3A)
- TMEM212 (transmembrane protein 212)
- TNFRSF13B (TNF receptor superfamily member 13B)
- TNFSF9 (TNF superfamily member 9)
- TPM3 (tropomyosin 3)
- TRAPPC14 (trafficking protein particle complex subunit 14)
- TTC4 (tetratricopeptide repeat domain 4)
- TUBG2 (tubulin gamma 2)
- ZC3H3 (zinc finger CCCH-type containing 3)
- ZFAND3 (zinc finger AN1-type containing 3)
- ZNF280B (zinc finger protein 280B)
- ZNF408 (zinc finger protein 408)
- ZNF41 (zinc finger protein 41)
- ZNF816 (zinc finger protein 816)
